# BA-56-QV45_1uM

Organism: Homo sapiens
Source: Harmonizome dataset NIBR DRUG-seq U2OS MoA Box Gene Expression Profiles
Set type: drug perturbation
Association: gene-drug perturbation associations by differential expression of gene following drug perturbation
Measurement: gene expression by RNA-seq

Dose=1uM, Dorsomorphin, AMPK Inhibitor targeting PRKAA1 (Novartis, 11524144)

Increased expression (6):
- SELENOW (selenoprotein W)
- C11orf24 (chromosome 11 open reading frame 24)
- PXMP2 (peroxisomal membrane protein 2)
- MYL6 (myosin light chain 6)
- VAPA (VAMP associated protein A)
- GPC1 (glypican 1)

Decreased expression (4):
ID1, CLPTM1L, ID3, EIF4ENIF1

Link: https://pubchem.ncbi.nlm.nih.gov/compound/11524144
